# Citalopram (hydrobromide)_NCI-H1573

Organism: Homo sapiens
Source: Harmonizome dataset Tahoe Therapeutics Tahoe 100M Perturbation Atlas
Set type: drug perturbation
Association: gene-drug perturbation associations by differential expression of gene following drug perturbation
Measurement: gene expression by RNA-seq

Citalopram (hydrobromide) perturbation in NCI-H1573 cell line (Tahoe Therapeutics)

Increased expression (100):
- TOP1 (DNA topoisomerase I)
- FTH1 (ferritin heavy chain 1)
- MKI67 (marker of proliferation Ki-67)
- AGO2 (argonaute RISC catalytic component 2)
- CAMTA1 (calmodulin binding transcription activator 1)
- GAPDH (glyceraldehyde-3-phosphate dehydrogenase)
- CES1 (carboxylesterase 1)
- PABPC1 (poly(A) binding protein cytoplasmic 1)
- SPAG9 (sperm associated antigen 9)
- TBC1D22A (TBC1 domain family member 22A)
- PDE4D (phosphodiesterase 4D)
- DNAJC3 (DnaJ heat shock protein family (Hsp40) member C3)
- FHIP1A (FHF complex subunit HOOK interacting protein 1A)
- PHLDA1 (pleckstrin homology like domain family A member 1)
- RUNX1 (RUNX family transcription factor 1)
- HELZ (helicase with zinc finger)
- RBPJ (recombination signal binding protein for immunoglobulin kappa J region)
- MCL1 (MCL1 apoptosis regulator, BCL2 family member)
- TES (testin LIM domain protein)
- RABGEF1 (RAB guanine nucleotide exchange factor 1)
- CYP24A1 (cytochrome P450 family 24 subfamily A member 1)
- HYOU1 (hypoxia up-regulated 1)
- TMEM165 (transmembrane protein 165)
- GPATCH2L (G-patch domain containing 2 like)
- GCLC (glutamate-cysteine ligase catalytic subunit)
- MT2A (metallothionein 2A)
- NPTN (neuroplastin)
- RNF145 (ring finger protein 145)
- MGST1 (microsomal glutathione S-transferase 1)
- ZC3H11A (zinc finger CCCH-type containing 11A)
- PCBP2 (poly(rC) binding protein 2)
- SCFD1 (sec1 family domain containing 1)
- UBC (ubiquitin C)
- ADAM17 (ADAM metallopeptidase domain 17)
- NGLY1 (N-glycanase 1)
- NFAT5 (nuclear factor of activated T cells 5)
- ZFC3H1 (zinc finger C3H1-type containing)
- EEF2 (eukaryotic translation elongation factor 2)
- ARRDC3 (arrestin domain containing 3)
- SMG1 (SMG1 nonsense mediated mRNA decay associated PI3K related kinase)
- CCNL1 (cyclin L1)
- KMT2E (lysine methyltransferase 2E (inactive))
- BNIP3L (BCL2 interacting protein 3 like)
- CCNG2 (cyclin G2)
- GLS2 (glutaminase 2)
- UBA6 (ubiquitin like modifier activating enzyme 6)
- DTNA (dystrobrevin alpha)
- AP1G1 (adaptor related protein complex 1 subunit gamma 1)
- SON (SON DNA and RNA binding protein)
- CSNK1A1 (casein kinase 1 alpha 1)
- ELL2 (elongation factor for RNA polymerase II 2)
- PUM2 (pumilio RNA binding family member 2)
- SLC6A6 (solute carrier family 6 member 6)
- DSCAM (DS cell adhesion molecule)
- USP9X (ubiquitin specific peptidase 9 X-linked)
- RNMT (RNA guanine-7 methyltransferase)
- P4HB (prolyl 4-hydroxylase subunit beta)
- PAPOLA (poly(A) polymerase alpha)
- PRRC2C (proline rich coiled-coil 2C)
- KDM6A (lysine demethylase 6A)
- KDM5A (lysine demethylase 5A)
- OGA (O-GlcNAcase)
- USP34 (ubiquitin specific peptidase 34)
- SRRM2 (serine/arginine repetitive matrix 2)
- JMJD1C (jumonji domain containing 1C)
- ANKRD17 (ankyrin repeat domain 17)
- VPS13B (vacuolar protein sorting 13 homolog B)
- ATP13A3 (ATPase 13A3)
- CNOT1 (CCR4-NOT transcription complex subunit 1)
- SYAP1 (synapse associated protein 1)
- RBM39 (RNA binding motif protein 39)
- HNRNPC (heterogeneous nuclear ribonucleoprotein C)
- RACK1 (receptor for activated C kinase 1)
- GSK3B (glycogen synthase kinase 3 beta)
- WDR26 (WD repeat domain 26)
- ROBO1 (roundabout guidance receptor 1)
- ZNF148 (zinc finger protein 148)
- STT3A (STT3 oligosaccharyltransferase complex catalytic subunit A)
- FZR1 (fizzy and cell division cycle 20 related 1)
- ARIH1 (ariadne RBR E3 ubiquitin protein ligase 1)
- MYH9 (myosin heavy chain 9)
- TSC22D2 (TSC22 domain family member 2)
- TBK1 (TANK binding kinase 1)
- GOLGB1 (golgin B1)
- STRN3 (striatin 3)
- EP300 (EP300 lysine acetyltransferase)
- UBR5 (ubiquitin protein ligase E3 component n-recognin 5)
- SUCO (SUN domain containing ossification factor)
- FAM13A (family with sequence similarity 13 member A)
- YEATS2 (YEATS domain containing 2)
- CYLD (CYLD lysine 63 deubiquitinase)
- MED13 (mediator complex subunit 13)
- SLC35F5 (solute carrier family 35 member F5)
- TMTC2 (transmembrane O-mannosyltransferase targeting cadherins 2)
- ASH1L (ASH1 like histone lysine methyltransferase)
- SPCS2 (signal peptidase complex subunit 2)
- HIVEP2 (HIVEP zinc finger 2)
- FRY (FRY microtubule binding protein)
- PPP1R15B (protein phosphatase 1 regulatory subunit 15B)
- HUWE1 (HECT, UBA and WWE domain containing E3 ubiquitin protein ligase 1)

Decreased expression (100):
- EGFR (epidermal growth factor receptor)
- ASPH (aspartate beta-hydroxylase)
- THSD4 (thrombospondin type 1 domain containing 4)
- PTPRM (protein tyrosine phosphatase receptor type M)
- TMSB10 (thymosin beta 10)
- LAMC2 (laminin subunit gamma 2)
- ACTG1 (actin gamma 1)
- CEACAM5 (CEA cell adhesion molecule 5)
- EFNA5 (ephrin A5)
- GPRC5A (G protein-coupled receptor class C group 5 member A)
- LMO7 (LIM domain 7)
- LRP1B (LDL receptor related protein 1B)
- CAV1 (caveolin 1)
- CEACAM6 (CEA cell adhesion molecule 6)
- SEMA4B (semaphorin 4B)
- GRAMD1B (GRAM domain containing 1B)
- RNF213 (ring finger protein 213)
- FNDC3B (fibronectin type III domain containing 3B)
- ZMYND8 (zinc finger MYND-type containing 8)
- CXCL8 (C-X-C motif chemokine ligand 8)
- LPP (LIM domain containing preferred translocation partner in lipoma)
- SMAD3 (SMAD family member 3)
- AGAP1 (ArfGAP with GTPase domain, ankyrin repeat and PH domain 1)
- STC1 (stanniocalcin 1)
- CD55 (CD55 molecule (Cromer blood group))
- PARP14 (poly(ADP-ribose) polymerase family member 14)
- AHNAK (AHNAK nucleoprotein)
- CCND1 (cyclin D1)
- SLC38A1 (solute carrier family 38 member 1)
- PKM (pyruvate kinase M1/2)
- ANXA2 (annexin A2)
- IMMP2L (inner mitochondrial membrane peptidase subunit 2)
- SCD (stearoyl-CoA desaturase)
- FOXP1 (forkhead box P1)
- ATP1B1 (ATPase Na+/K+ transporting subunit beta 1)
- HLA-B (major histocompatibility complex, class I, B)
- NRIP1 (nuclear receptor interacting protein 1)
- CCSER1 (coiled-coil serine rich protein 1)
- AKR1C1 (aldo-keto reductase family 1 member C1)
- TNS3 (tensin 3)
- SHANK2 (SH3 and multiple ankyrin repeat domains 2)
- PITPNC1 (phosphatidylinositol transfer protein cytoplasmic 1)
- MAML3 (mastermind like transcriptional coactivator 3)
- IGFBP5 (insulin like growth factor binding protein 5)
- KRT7 (keratin 7)
- PHLDB2 (pleckstrin homology like domain family B member 2)
- TRIM56 (tripartite motif containing 56)
- HSP90AA1 (heat shock protein 90 alpha family class A member 1)
- NCOA7 (nuclear receptor coactivator 7)
- PLOD2 (procollagen-lysine,2-oxoglutarate 5-dioxygenase 2)
- IGFBP3 (insulin like growth factor binding protein 3)
- PTGS2 (prostaglandin-endoperoxide synthase 2)
- ACSL3 (acyl-CoA synthetase long chain family member 3)
- KRT18 (keratin 18)
- S100A10 (S100 calcium binding protein A10)
- ABCC3 (ATP binding cassette subfamily C member 3)
- PTMA (prothymosin alpha)
- ELF3 (E74 like ETS transcription factor 3)
- BZW1 (basic leucine zipper and W2 domains 1)
- SCEL (sciellin)
- RAB27B (RAB27B, member RAS oncogene family)
- IFI6 (interferon alpha inducible protein 6)
- EGR1 (early growth response 1)
- MX1 (MX dynamin like GTPase 1)
- MYL12A (myosin light chain 12A)
- CUX1 (cut like homeobox 1)
- TPM4 (tropomyosin 4)
- WSB1 (WD repeat and SOCS box containing 1)
- LIMCH1 (LIM and calponin homology domains 1)
- AHNAK2 (AHNAK nucleoprotein 2)
- IGF1R (insulin like growth factor 1 receptor)
- CST3 (cystatin C)
- AKAP12 (A-kinase anchoring protein 12)
- GNAS (GNAS complex locus)
- GRB10 (growth factor receptor bound protein 10)
- SERPINE2 (serpin family E member 2)
- FAM107B (family with sequence similarity 107 member B)
- KLF5 (KLF transcription factor 5)
- ASAP1 (ArfGAP with SH3 domain, ankyrin repeat and PH domain 1)
- APP (amyloid beta precursor protein)
- TNFAIP8 (TNF alpha induced protein 8)
- MAP3K5 (mitogen-activated protein kinase kinase kinase 5)
- NPAS2 (neuronal PAS domain protein 2)
- FLNB (filamin B)
- CSGALNACT1 (chondroitin sulfate N-acetylgalactosaminyltransferase 1)
- TRIO (trio Rho guanine nucleotide exchange factor)
- IFI44L (interferon induced protein 44 like)
- TBC1D5 (TBC1 domain family member 5)
- RIN2 (Ras and Rab interactor 2)
- SDC4 (syndecan 4)
- GM2A (ganglioside GM2 activator)
- DSG2 (desmoglein 2)
- MYOF (myoferlin)
- RIGI (RNA sensor RIG-I)
- ETV6 (ETS variant transcription factor 6)
- LARP1 (La ribonucleoprotein 1, translational regulator)
- RAI14 (retinoic acid induced 14)
- SERPINB1 (serpin family B member 1)
- IER3 (immediate early response 3)
- DOCK9 (dedicator of cytokinesis 9)
